Organism: Homo sapiens
Source: Harmonizome dataset LINCS L1000 CMAP CRISPR Knockout Consensus Signatures
Set type: gene perturbation
Association: gene-gene associations by differential expression of gene A following perturbation of gene B
Measurement: gene expression by L1000 assay

Increased expression (250):
TNNT1 PPP1R13B ARPP19 NXN CRLF1 H1-2 TMEM14B HOPX PCLAF RGCC YBX3 TMEM126B COL3A1 MNAT1 MBOAT7 SST NRGN SPARCL1 RNASE1 LMO3 ADAM9 POLR1D FRZB NVL GJA1
ATP5MJ CCDC92 MALL CDKN3 CCNB1IP1 MSLN MAD2L1 MRPL13 ITGAE CNIH4 IGFBP2 E2F2 ATAD2 SMARCD3 NDUFB5 HOXD1 CKS2 SELENOT METTL5 RTN2 LRIG1 MRS2 MAOA SFTPB WT1
TTN MCM6 PCP4 ACOT13 DHCR7 SELENOW TDP2 F2RL1 RPS5 HMGB3 SLC14A1 TRAM1 MEIS2 SERPINB8 WASF1 ATG5 PTTG1 LRRC17 ANKS1B POLR2L RAD51C RPA3 FOLR1 CLEC2B ID3
GPR88 CLIC5 ODC1 PTK7 CCK HTRA1 CNPY3 KLK5 CDC20 BPHL NINJ2 BAG2 SAR1B ELANE COMMD8 DCK MS4A3 CD34 RYR1 C1QBP PDGFC CYBRD1 COX7A2L DEFA4 CALML5
TRAPPC2L MTX2 MMP11 ATP5MG MRPS16 ADGRF5 PECR RPL14 TMEM70 MOB4 HAT1 NOTCH1 NTAQ1 NIPSNAP2 CCNB2 RFTN1 QRSL1 ECI2 SCNN1A MEF2C ENY2 TMEM50B LYRM4 ALDH3A2 ZNF277
DNM1L SCD SNAP29 PTP4A3 TSPAN12 UQCR11 H2BC9 PLP2 SUMO1 ENC1 GNAS MRPL9 KLHL23 GINS1 RSL24D1 SNRPD2 MRPL48 FZD5 IDI1 TNNI1 GNG10 TGFB1 PCCB NUSAP1 HEBP2
SPTSSA SUCLG2 PLN EIF3H NOP10 MRPL57 MED21 CNIH1 ORC4 CACNA1A SNAI2 SLC2A5 RBX1 TSPO SQLE PPA2 PHYH VSIG4 SLC38A6 SLC25A6 TNNT3 TM7SF2 BTG3 PRDX3 AQP4
H2AC8 SAC3D1 PRTN3 TK1 E2F5 EPHA4 PSMD14 MAP7 KLHL41 MYL11 NFU1 NDUFB6 MYH2 MAPK1 TIMM9 PFN2 PCK1 MRPL35 LY6H TPM3 MOCS2 SFTPD EEF1B2 EPHX1 DDN
SDHAF3 MYL2 STAT3 FASTKD3 RPL10A TPST2 GTF2A2 ATP5F1C METRN ITM2C SDC1 HSPA8 SNX3 MYBPC2 GLUL CALD1 DLX5 TPRKB MRPL11 TCF21 RAPSN ZMYM5 PTP4A1 NEK2 MPO
H2BC5 RGS2 COX7B ORC1 RNF115 CHRNA1 PSMA3 GFAP CORO1A MSMO1 NUP37 ALOX15B TSPAN6 CCNA2 CKM ID1 CHN1 PSMA6 HINT1 ZDHHC4 MYOZ2 ITGB3BP IPO13 CLNS1A EVI2A

Decreased expression (248):
SSBP2, TFF1, ADO, PROM1, EGR2, GATA3, NTRK2, TNC, CARMIL1, IKZF1, SFRP1, TCN1, LY75, CXCL5, SYT1, GABRP, SNAP25, PAN2, KRT15, HSPA1A, IL1RN, MGLL, BEX1, CLU, MMP7,
CXCL14, TUBB2B, SERPINA3, PACSIN2, SOX9, TGFBI, HLA-DRB1, SCGB2A2, ACSL1, XPO7, PIP, CYP1B1, TM4SF1, RCAN1, LEF1, CXCL1, SRC, PDZK1IP1, RNPS1, FBP1, ZEB2, FMO2, CEACAM5, LAMC2, LGALS13,
IRS2, SELL, EPB41L3, IGFBP4, G0S2, NRCAM, AZGP1, PFKFB3, ALB, MBNL2, COL14A1, BHLHE41, BASP1, TUBB6, STK10, CH25H, PTGER4, CSTA, CCR1, C5AR1, MAGEA3, CXCL12, SMARCA2, PPFIBP2, PLBD1,
CXCL2, MARCKS, ST6GALNAC2, MIA, GNE, SRPX, CEACAM6, BTG1, OLFM4, HMGCS2, MB, PLXNC1, CX3CR1, PDLIM4, GPX2, CYFIP2, PLXNB2, PLIN2, PIK3CD, EHD3, CXCL8, LAMA3, HMG20B, CRISPLD2, DACH1,
ATF3, MVP, NOVA1, SOX10, ALDH1A1, DUSP4, MLPH, KYNU, ACKR3, TGM2, TSPAN8, LMCD1, SLC7A1, PXDN, TBC1D9, SERINC5, GPNMB, FA2H, MFAP5, AQP9, PTGES, OXTR, TBC1D4, LPIN1, DCLK1,
ETFB, HMGA2, QPCT, LYST, IL7R, AOX1, CSAD, CHGB, CCL4, ATP1A1, NAV2, CES1, PYGB, PLCB4, HLA-DRA, CEBPA, GALNT6, NFIB, VCL, IL1B, SLC2A10, COL9A3, CDH2, CBX6, DKK1,
VPS37B, GZMB, EDNRB, TCF7, KRT14, MMP3, NARS1, TJP2, ZNF185, MAL, ADAMTS1, SEMA3C, FHOD3, ADAM12, NCKAP1L, SERPINB9, MAOB, NLGN4X, GBP2, ADH1B, PHLDA1, CDO1, JARID2, AUTS2, SORD,
WDR7, AHR, BICC1, RHOBTB3, CEP15, NCF2, GOLGA8A, HLA-DPA1, SEMA5A, EPB41L4B, MAP4K4, TGFBR3, SLC5A6, KRT7, SEC62, SIDT2, GAS1, RELN, DUSP5, CPB1, FGR, RUNX3, CHST15, STAT5A, SYNM,
AKAP12, HNRNPA1, MX1, LCP1, KRT18, POLR2D, PFKL, TRIM29, EPHB2, CXCL6, REG3A, AKT3, NEBL, MX2, XYLT1, DNAJC12, HCLS1, CDIPT, CEMIP2, GATM, TWIST1, ANXA2P2, IL2RG, MAFB, DHRS9,
TRIB2, AIM2, TSPAN14, ADM, SOX4, LONP2, HK2, IFI44L, MST1, SERPINA5, WWOX, ATP1B3, IRAK3, HOXC6, RARRES1, CCR7, MFAP3L, STUB1, AHNAK, UPF3B, SERPINE2, STK38, SERPINB5

Gene list: EP300
E1A binding protein p300. This gene encodes the adenovirus E1A-associated cellular p300 transcriptional co-activator protein. It functions as histone acetyltransferase that regulates transcription via chromatin remodeling and is important in the processes of cell proliferation and differentiation. It mediates cAMP-gene regulation by binding specifically to phosphorylated CREB protein. This gene has also been identified as a co-activator of HIF1A (hypoxia-inducible factor 1 alpha), and thus plays a role in the stimulation of hypoxia-induced genes such as VEGF. Defects in this gene are a cause of Rubinstein-Taybi syndrome and may also play a role in epithelial cancer. [provided by RefSeq, Jul 2008] (NCBI Entrez Gene Database, 2033)
Link: https://ncbi.nlm.nih.gov/gene/2033
